# CRCGN015_HEPG2_48H:I01

Organism: Homo sapiens
Source: Harmonizome dataset Carcinogenome Chemical Perturbation Carcinogenicity Signatures
Set type: small molecule perturbation
Association: gene-small molecule perturbation associations by differential expression of gene following small molecule perturbation
Measurement: gene expression by L1000 assay

benzyl-alcohol 99.96 um perturbation at 48 h in HEPG2 (Carcinogenome)

Increased expression (7):
MSRA, ZNF586, CDC45, PLSCR3, PLEKHJ1, UFD1, PES1

Decreased expression (5):
- S100P (S100 calcium binding protein P)
- RHOB (ras homolog family member B)
- HERPUD1 (homocysteine inducible ER protein with ubiquitin like domain 1)
- WASHC4 (WASH complex subunit 4)
- STAT1 (signal transducer and activator of transcription 1)
